Organism: Homo sapiens
Source: Enrichr library Table Mining of CRISPR Studies
Set type: hits from tables of published CRISPR screens

Genes (11):
- KDR (kinase insert domain receptor)
- IFITM5 (interferon induced transmembrane protein 5)
- HIF1A (hypoxia inducible factor 1 subunit alpha)
- MYOSTATIN
- BACE1 (beta-secretase 1)
- ATP6V1H (ATPase H+ transporting V1 subunit H)
- SOD1 (superoxide dismutase 1)
- VEGFA (vascular endothelial growth factor A)
- FAH (fumarylacetoacetate hydrolase)
- SOX9 (SRY-box transcription factor 9)
- PAX4 (paired box 4)

Gene set: Methods animal generation treatment editing, PMC7048190 (Table1)
Study: PMC7048190
